# Chelerythrine

Organism: Homo sapiens
Source: Enrichr library LINCS L1000 Chem Pert Consensus Sigs
Set type: genes differentially expressed after treatment with a drug or compound
Resource: https://maayanlab.cloud/sigcom-lincs/#/Download

Up-regulated or higher (236):
ANK2, COPS7A, TMPRSS3, CTH, CLIC2, DSE, DDIT4, CRKL, OS9, KDM3A, PLCXD1, PERP, UBE2C, DEPP1, HOXC6, PLIN2, MAFB, UCP2, TPD52L1, CKB, PLAAT4, SLC37A4, GALNT3, USP1, AKR1C3,
MET, FGL2, CBX5, SLC39A14, FST, MXRA5, PLEKHA5, ATF4, ARG2, SULF1, CALB1, EPHX1, PDGFRA, SERINC5, PITX1, NMU, NKX3-1, CXCL10, SLC7A11, ALOX5, APOL6, PHGDH, FZD5, CHAC1, VTCN1,
MYO1D, MTA1, VNN1, SLC1A1, HIC2, P3H2, CAMKK2, EIF5, SLC7A5, CRISP3, SLC38A1, ERBB4, PPP1R3C, BTG2, SHTN1, INHBE, RXRA, FTH1, MAGEA3, MFHAS1, SERPINE2, MELK, NBPF10, PMM2, COL6A1,
NUPR1, UAP1, COL6A2, STC1, SLC7A1, HHEX, IDO1, AKR1C2, GRB10, CRISPLD2, SLC3A1, KDM7A, GPNMB, SNX13, SPINT2, CCPG1, NPL, HMOX1, ALDOB, ZBTB18, DNAJC9, SEL1L3, CCL19, HACD3, GBP1,
HMGB2, IGFBP1, ENAH, PGD, SHMT2, IGSF6, SLC7A8, PFN2, NAV2, CLGN, AMIGO2, SCN3A, KRT19, PLBD1, LIN28A, SOD2, SLC38A2, MAGEA6, ARHGAP32, LUM, IPO5, TRIM16, KYNU, EIF4B, CTSK,
COL1A2, GPX2, RAD23B, FAIM, TFRC, AKR1C1, XPOT, LAMB3, EIF4EBP1, GSTA1, NUSAP1, TNS3, CD40, PLEK2, TRIB3, MOCOS, SRD5A1, IGFBP5, CILP, RRM2, MGLL, PDE8B, MTHFD2, QPCT, PSPH,
ZFPM2, DDIT3, SNX7, ZIC3, STAP2, DEPTOR, TGFA, ASNS, CTSZ, TFF3, TNFAIP2, CDK14, HLA-DPA1, CDK1, CXCL9, CEBPB, SORD, PCK2, ADM, FGFR3, SLC2A3, SLC3A2, LYZ, MAGEA12, KRT15,
FBXO11, SLC7A7, MID1IP1, XBP1, EIF2S2, VCAM1, PSD3, ATF3, GCLC, CNPY3, SLCO1B3, CYP4F3, GPRASP1, TSPYL5, AEBP1, ZHX2, KLF11, COBLL1, HNRNPH3, C1QB, CA10, ALDH2, DAZAP1, ACO1, TIMM17B,
ISL1, CBS, PLCB1, SERP1, G0S2, C1R, SLC2A1, TNFRSF11B, ZFP36L1, OLFM4, LMO4, TOP2A, FOXE1, CSTA, STC2, ANXA10, MAPK6, PYCR1, TLR4, POU2AF1, ATP2B1, TFF1, TFF2, HOXC10, AKR1B10,
LGALS2, CEBPG, ODC1, HLA-DQA1, APOL1, TXNRD1, CCN3, FBLN1, PSAT1, MMP12, KRT13

Down-regulated or lower (241):
CUTA, LAMP5, NDUFA3, C1QTNF3, TENT5A, GPR137B, RET, CRABP1, SEMA4D, MTF2, IFITM2, ACTA2, SCNN1B, CD93, MALL, WSB1, CXCL14, PGC, PMP2, IFI44L, IFI27, NDUFA8, WIF1, NUTF2, SFTPC,
EFNA1, HBD, WASF3, REEP5, LPL, MX2, PRPH, COBL, SPARCL1, GABARAPL2, MATN2, CHGB, IL16, RGS4, MAPT, HOPX, MBD2, PDGFD, CHST12, IFI44, GNG5, COL9A3, NR2F2, ME2, OASL,
CHL1, SLC34A2, SYT1, UBFD1, TSPAN3, RASSF2, ANXA5, CRIP2, SSR3, CLU, LIF, ZKSCAN1, ERAP2, ALOX15B, ATP1A2, RGS10, IFI6, SCGB2A2, RAI14, TNNT1, MT1E, ARHGAP17, CTSC, LMO3, SFN,
PDZD2, OGDHL, AZU1, PRR7, S100B, ADAM10, GMFG, TRAP1, CXCL2, GOLGA8H, MERTK, ATP5F1E, CAVIN1, THBS1, TSLIG3A, TPSB2, NPIPB3, SAR1B, NDUFAB1, MAB21L2, SFTPA2, IFIT1, CETN2, TPSAB1, KIF14,
HERC5, LYPD1, EPHB2, PLIN3, CLDN3, GALNT11, SEMA3B, RETN, FABP4, OAS3, LAPTM5, SNRPD2, CLDND1, ELANE, MAGT1, BATF, SLC26A2, YIPF5, RNASET2, GPER1, PTX3, IFT25, OXTR, TMEM59, CRABP2,
NCALD, QRSL1, CEACAM5, SPINK2, S100A7, PF4, FABP5, S100A9, ABCA3, COL2A1, CRYAB, DNAJB2, SEZ6L2, PSMA7, SLPI, BPIFA1, SMARCD3, EDN3, ISG15, ZMAT3, JAM3, SLURP1, PCSK1N, GPX1, TOX3,
ABCA8, ATP6V1G1, PXMP2, ATP8B1, IFIT3, SRGN, MEIS1, ACAA2, CADM1, MSMO1, BBOX1, BAMBI, UBE2S, IFIT2, TCTA, CHMP6, SPARC, E2F2, FAM171A1, SP110, IER5, RAB11FIP1, DMTF1, GSN, COX5A,
DYNLL1, ATP8A1, HMOX2, ELF5, CAMLG, PPIB, KLK5, RSAD2, PTPRN2, CCN2, CAVIN2, PIEZO2, DMBT1, ENC1, TXNL1, AREG, LRP10, AQP4, TNFSF10, ENPP1, ATP6V0D1, ARL6IP5, ACAT1, ATP5IF1, SNAP25,
ADH1B, RARRES1, KLK6, PRG2, ATP6V0E1, PCSK6, FGF13, COG7, LXN, MX1, SLC27A2, AP3S1, EDNRA, ID3, TDRD7, LRRN3, ORM1, STX12, SFTPB, TUBA4A, LGALS1, ZNF652, CLDN5, PDLIM3, CLIC5,
TEX10, AQP1, DHCR7, MCAM, NEDD9, OAS1, PADI2, KIF1A, CXADR, SP100, FGFR4, CTSG, MT1X, COX7A2, NEFM, SPINK5
